Set: Genes Down-Regulated In Myotonic Dystrophy 2 Markers In Human Quadriceps Muscles GSE47968
Species: Mus musculus
Database: Enrichr library HDSigDB Mouse 2021
Study: GSE47968
Set type: gene signatures collected for Huntington's disease research
Resource: https://www.hdinhd.org/

Genes (650):
Lnx1 Me3 Klf13 Pcdha3 Shisa7 Apoe Hand2 Dnajb6 Ccnq Prrc2a Ciz1 Zbtb7a Fezf2 Zbed4 Nxph1 Zfyve19 Tmem176b Cpn2 Pigh Slc6a11 Pam16 Cyp20a1 Klc2 Hdgfl3 Cxcr3
Gmip Ccsap Tctn1 Nme9 Usf2 Ube2i Abhd12 Ptpn18 Grsf1 Guf1 Alk Slc7a2 Cox5a Cdhr2 Cep72 Gramd4 Sdhd Ddit4 Gfap Dnm3 Cxcl3 Rce1 Gimap3 Gipr Arhgef18
Hcls1 Papss1 Necab2 Ap3d1 Arhgef2 Hes3 Ap5b1 Chrdl1 Gpr3 Lrig1 Fhod1 Mtmr7 Kcp Plg Plin4 Bpifb6 Aldh3a2 Mto1 Dctpp1 Armh3 Eif3c Hp1bp3 Eif2d Rcc1 Zcrb1
Fbxo33 Rai2 Kcnh2 Eef1b2 Ppp1r35 Slc13a3 Cd8a Agpat1 Hectd3 Pip4p2 Stim2 Selenon Pou4f2 Tbx20 Hjurp Exosc4 Gml2 Spcs1 Rnf126 Cep85 Gal3st4 Kazn Map3k5 Pcnx2 Ifnlr1
Sgta Prob1 Vim Tril Pkdcc Sema4d Smarca4 Mef2d Mxd4 Tmem37 Cdnf Pdlim7 Coa8 Dzip1l Creld2 Plpp1 Grk2 Gpcpd1 Lrrc59 Xdh Erap1 Tmem201 Kif9 Tmem120a Rrp15
Miga1 Ifrd2 Dtnb Otud1 Rab3b Rnf19b Sugct Klk4 Dhps Chtf8 Epm2a Eif3b Hfm1 Emd Deaf1 Slc38a3 Slc26a6 Rfng Ighm Wdpcp Zan Ramp1 Gon4l Mdh1 Hes5
F2rl1 Krtap9-21 Lsm1 Spon2 Traip Hmgn3 Fbxo44 Cox8a Gtf3a Skor1 Map3k12 Phyh Maneal R3hcc1 Nectin1 Smim13 Deptor Eif3h Pth1r Clcn2 Smarce1 Hoxd3 Scarf2 Sgcz Lim2
Cacna2d4 Foxn4 Acap3 Cnppd1 Fer1l4 Hax1 Cacna1s Apbb1 Adamts13 Cpne6 Dnase2b Gstp1 Dand5 Hotair Cnbp Ulbp1 Foxl2 Ppil3 Rnf150 Khdrbs2 Sil1 Chchd4 Svip Lss Tor1aip1
Gnb4 Zbtb49 Sirt2 Stk11ip Tmem158 Ube2u Cnrip1 Epb41l5 Bcl11a Nomo1 Caskin1 Kif1a Lpcat1 Vegfa Dvl1 Fyb2 Slc27a1 Mx2 Thnsl2 Actg1 Cct4 Wdr86 Zdhhc23 Gdnf Them6
P4hb Nt5dc2 Col2a1 Sgf29 Fam221a Psmf1 Nr2f1 Pacsin1 Tnip2 Septin7 Armc12 Kcnn4 Gata6 Mst1 Plekhg5 Cpne4 Eno2 Mapk12 Atp2c2 Lrrc34 Upk3b Btnl9 Zdhhc4 Fhl3 Atf4
Syn1 Tyms Ptprn2 Camk2b Arhgef33 Krt40 Zfand3 Ipo13 Ocstamp Chdh She Mat1a Otop2 Kcnq5 Cox6a2 Nrep Upk2 Calca Bad Papolg Faah Trpc2 Atad2 Gnat1 Chrd
Raf1 Zmiz2 Mroh2a Slc9a3 Meis1 Cdh23 Tspan12 Hddc2 Krtap1-4 Fbxo6 Mme Gprin1 Slc4a4 Dusp13 Myh14 Clec1a Gnl1 Arpc1b Dok7 Nol10 Jakmip2 Osbpl9 Wdr64 Oplah Mrpl37
Nup210l F12 Krt71 Tbc1d1 Ctdspl Kbtbd11 Clip2 Wls Ubl4a Kdf1 Vdac3 Unc5b As3mt Idh2 Lmx1a Micall2 Prrt4 Ap1s2 C2cd4b Kbtbd6 Fam89b Scn8a Pde4d Runx3 Eif2b4
Rnf2 Cct7 Exoc3 Trip13 Rhoc Zic2 Speg Gatm Abcc6 Myt1l Gabrb3 Ift57 Rufy3 Plppr2 Hhatl Nr2f2 Guk1 Amph Pex10 Stau2 Wnt6 Edn2 Fkbp1a Sox11 Ctdsp1
Kcnip1 Clk1 Fbxo5 Pcgf1 Mogat1 Crocc2 Abcf2 Card14 Nudcd3 Ptn Ints11 Coro7 Cep170b Rarg Igsf21 Tmtc1 Muc4 C2cd4a Ly6l Tmem50a Cfap20dc Nmnat3 Cul2 Ackr2 Rasal1
Spin1 Pgp Pdlim2 Kdg4 Man1c1 Txnl4a Csf1r Tns3 Mpped2 Map6d1 Jtb Kank4 Ccdc13 Nkd2 Rpl3l Atp6v1b2 Actr1b Mff Sack1g Prep Fuca2 Tinagl1 Kir3dl1 Rwdd1 Mroh6
Tlcd5 Lsr Tmprss12 Mcrip2 Pnpla7 Uba1 Bnip5 Syt14 Spata45 Dcst2 Fam181b Dapk2 Prr18 Fbxw5 Klhl29 Iscu Ptprn Pdap1 Tspyl4 Ccdc40 Tmem269 Cacng1 Pi4k2b Nubp2 Meltf
Efcc1 Lrp11 Armc8 Acsl6 Sc5d Glyctk Cdk11b Jak1 Xkr9 Mad1l1 Fhad1 Ssr2 Impdh1 Inpp5j Vwa5b2 Slc30a3 Ankib1 Pou5f2 Ttbk1 Phkg2 Tent4a Mcm4 Ciart Ube2m Cimip2b
Dnajb14 Trim47 Rnf130 Hoxa10 Atp11b Dtx1 Tamalin Lama5 Slc2a8 Msi1 Cnga2 Phf10 C4b Npsr1 Aimp1 Spata3 Ufsp2 Cnn3 Arhgef12 Tmem143 Ralgds Ift122 Pnrc1 Nt5c1b Necab1
Areg Whrn Otos Scaf8 Ighg1 Elavl3 Cops5 Slc38a1 Tmem267 Slc12a5 Ndufb4 Pcp2 Dmrtc2 Pax4 Tmem131 Tmem135 Ucp3 Csmd2 Nefh Smim14 Kbtbd7 Lrch3 Tspoap1 Iqsec1 Ctsc
Daxx Dcdc2c Tomt S100a9 Atg7 Gpr157 Tnfrsf9 Tmprss9 Pfn2 Adprs Sh3tc1 Mettl22 Kdm6b Gpbar1 Mxd3 Rnps1 Nlrx1 Adamts6 Slc1a7 Ndfip1 Cul9 Pkd1l1 Lrrc20 Dnah6 Tsc22d1
Tpst2 Sox4 Masp1 Cfap74 Acvr2a Vipr2 Upk3a Dlg1 Arfgap2 Srgap3 Kif26b Il22ra1 Pstpip2 Cyb561a3 Fth1 Kmt2c Rhod Doc2a Znrd2 Stk10 Fastk Mbp Krtap2-21 Rbm3 St3gal3
Pkp1 Enpp6 Nae1 Riok3 Ubr3 Slc25a38 Camkv Fzd8 Tacstd2 Nelfa Rnf14 Ndufs7 Pald1 Il17rd Eef2 Wiz Tnrc6b Tmem25 Tmeff1 Becn1 Des St6galnac5 Fgfr3 Tctn3 Fbxo41
Mettl6 Catip Ppp1r37 Draxin Arhgef11 Ank1 Ssh1 Elavl1 Foxp4 Jak3 Armh4 Tmem89 Aup1 Sytl5 Btbd2 Polg Cad Tbx2 Gse1 Spns1 Abcb8 Tfcp2l1 Fam114a1 Dnm2 Hdgfl1
Arl8b Cpt2 Slc2a4 Impdh2 Tdrd5 Vgll4 Tmem47 Clcn1 Vsig10 Ephx4 Blvrb Pkm Mocs1 Trim44 Mfsd1 Ano10 Obscn Rasa4 Nr5a2 Gfra1 Marveld1 Ppm1j Sypl2 Myo7b Scn1b
Man2a2 Got1l1 Zzef1 Nudt3 Pla2g12a Thrb Rgs4 Pla2g4f Dgki Kcnn2 Arhgef4 Hbegf Brinp2 Cysrt1 Ifitm5 Dock3 Gpr135 Rab24 Acacb Ift52 Unc80 Trgc3 Mrto4 Simc1 Plec
